Gene set: LJP006 SKBR3 24H-sirolimus-0.37
Species: Homo sapiens
Database: Enrichr library LINCS L1000 Chem Pert
Set type: genes differentially expressed after treatment with a drug or compound
Resource: https://clue.io/

Up-regulated or higher (29):
- ABCC3 (ATP binding cassette subfamily C member 3)
- ADIRF (adipogenesis regulatory factor)
- AMIGO2 (adhesion molecule with Ig like domain 2)
- CANT1 (calcium activated nucleotidase 1)
- CCDC92 (coiled-coil domain containing 92)
- CD59 (CD59 molecule (CD59 blood group))
- CDIPT (CDP-diacylglycerol--inositol 3-phosphatidyltransferase)
- CDKN1C (cyclin dependent kinase inhibitor 1C)
- CEMIP (cell migration inducing hyaluronidase 1)
- CRIP1 (cysteine rich protein 1)
- DDX3Y (DEAD-box helicase 3 Y-linked)
- DEPP1 (DEPP autophagy regulator 1)
- E2F2 (E2F transcription factor 2)
- H1-0 (H1.0 linker histone)
- ID2 (inhibitor of DNA binding 2)
- IFITM1 (interferon induced transmembrane protein 1)
- IRS2 (insulin receptor substrate 2)
- KRT81 (keratin 81)
- MVP (major vault protein)
- OPTN (optineurin)
- PLCB4 (phospholipase C beta 4)
- PMEPA1 (prostate transmembrane protein, androgen induced 1)
- PRKCH (protein kinase C eta)
- RPS4Y1 (ribosomal protein S4 Y-linked 1)
- SCYL3 (SCY1 like pseudokinase 3)
- SELL (selectin L)
- SGCB (sarcoglycan beta)
- SPATA20 (spermatogenesis associated 20)
- TMC5 (transmembrane channel like 5)

Down-regulated or lower (63):
P2RX5, BBOX1, GPM6B, AKR1C2, LTF, PHGDH, ASS1, MMP7, PTTG1, AKR1C1, CCND2, NES, HMGCS2, SERPINA1, BCHE, NUP85, IDO1, CDKN3, PSMD10, TPSAB1, SLC39A8, CFI, HP, CFB, COL4A5,
SERPINA6, CA12, TF, LMO4, ALB, F3, POSTN, C3, UBE2S, GABBR2, FOXG1, IGHM, GC, DCXR, DUSP2, FASN, TPSB2, JAG1, CKS2, PLPP3, AGT, DHRS2, ITGAE, KIF4A, CA2,
ASNS, GATM, AKR1B10, PID1, PTGDS, ACTG2, ZWINT, ORM1, TCF4, SPARCL1, CHI3L1, CXCL13, NTRK2
